Gene set: Epstein-Barr Ebna3C Ebv-Induced Blood-Humanized GSE113070 1
Species: Homo sapiens
Database: Enrichr library RNAseq Automatic GEO Signatures Human
Study: GSE113070
Set type: genes differentially expressed between conditions of a GEO RNA-seq study

Up-regulated or higher (250):
ABCA12, ABCA6, ACKR3, ADAM28, ADAMDEC1, ADGRE4P, ADTRP, AFAP1L2, AFDN, AGO4, AL050303.11, ALPK2, ANKRD20A5P, ARAP2, ARHGAP10, ARHGAP17, ARHGAP25, ARHGAP26, ATP1B1, ATP2B4, AUTS2, BCAS1, BCL11B, BMAL1, CACNA1E,
CADM1, CARD16, CASP1, CBLB, CCDC144A, CCDC191, CCDC74A, CCL22, CCR7, CD109, CD226, CD3E, CD5, CD6, CD69, CD84, CD86, CDC42EP3, CDYL2, CEMIP2, CH17-431G21.1, CILP, CLIC2, CNR1, COBLL1,
COL12A1, COL4A3, COL4A4, COL6A3, CR2, CRYBG1, CTSC, CXCL8, CXCR6, CYRIA, DDX3Y, DDX60, DDX60L, DENND2D, DHRS9, DMD, DNMBP, DOCK9, DPP4, DSC2, DSC3, EBF1, EDARADD, EFNA5, EIF1AY,
ENPP4, ERAP2, EVC, EVL, FAM171A1, FAM174B, FARP1, FBN1, FBXL17, FHOD3, FLRT3, FLT1, FRMD4A, FSTL3, FTH1P16, FYB1, FYN, GGT1, GIMAP4, GIMAP5, GNG2, GOLGA8A, GPR174, GPR65, GRIN2A,
GSN, GSTM2, GUCY1B1, HAVCR2, HECW2, HERC6, HMGA2, IFI44, IFI44L, IFIT1, IFIT2, IFIT3, IFIT5, IGF2BP1, IGKV1-39, IGSF3, IL10, IL12RB2, IL18R1, IL18RAP, IL1R2, IL23R, IL6ST, INPP1, IPCEF1,
ISG15, ITK, ITM2A, JADE3, KDM5D, KIF26B, KLF12, KLF6, KLRC1, KLRC4-KLRK1, KLRD1, LAMP3, LCP2, LIPH, LMNA, LPCAT1, LRIG3, LTBP2, LYST, MBNL3, MICAL2, MMP7, MSL3, MX1, MX2,
MYLIP, MYO7A, NABP1, NBPF19, NCALD, NCF2, NEDD4L, NLGN4Y, NMT2, NPIPB5, NPIPB9, NR3C1, OAS3, OTULINL, P3H2, PARP12, PARP8, PBXIP1, PDCD1LG2, PDCD4, PDE4D, PIEZO2, PITPNC1, PLD1, POTEI,
PPFIBP1, PPP1R12B, PPP2R2B, PRKCH, PRKY, PTPRM, PYHIN1, RAB29, RAB3B, RASGRP1, RGPD8, RGS13, RGS2, ROBO1, RORB, RP11-433A19.2, RP11-64C12.3, RP11-693N9.2, RP11-705C15.2, RPL9P8, RPS4Y1, RSAD2, S100A11, S100A6, SAMD9,
SAMD9L, SAMSN1, SATB1, SELL, SERPINB2, SFRP1, SIGLEC5, SLC25A24, SMG1P1, SMG1P4, SPATA13, SPOCK2, SPTBN1, SRGAP2D, STARD13, STAT4, SYTL2, TBXT, TC2N, TFPI, TFPI2, TIAM2, TIGIT, TIMD4, TLR1,
TMEM178B, TMOD1, TMPRSS3, TNFRSF9, TNFSF4, TRAC, TRAF5, TRANK1, TREM1, TRIM22, TSPAN12, TUBB2A, TXLNGY, UBASH3A, USP18, UTY, UXS1, VCAM1, VCAN, VSTM4, WNT2, XAF1, ZFY, ZMAT3, ZNFX1

Down-regulated or lower (250):
AARS1, AC243587.1, ACSL1, ADAMTS12, ADGRE2, AHCY, AICDA, AKR1B1, ALAS1, ALDH1L2, ALDH2, AP1S2, ARID3A, ASNS, ATAD3A, ATP11C, AURKB, BHLHA15, BID, BIRC5, BMP8B, BRI3BP, BTN1A1, BUB1, BUB1B,
C19orf48P, CALR, CCNB1, CCNB2, CCR10, CD1D, CD320, CDC20, CDC6, CDCA5, CDCA7L, CDCA8, CDK2AP1, CENPQ, CH507-42P11.8, CH507-9B2.1, CHAC2, CKS1B, CLIC4, CMTM7, CNTNAP1, CREB3L2, CRELD2, CRISPLD1, CTNNAL1,
CXCL10, DDIAS, DENND5B, DEPDC1B, DERL3, DHCR24, DHCR7, DHFR, DHX32, DIPK1A, DKC1, DNA2, DNAJC15, DNAJC3, DNAJC5B, E2F8, EAF2, EDEM3, EIF1AX, ELL2, ELOVL6, ERCC6L, ERP29, ESCO2, EXOSC8,
FADS1, FADS2, FAM111B, FBL, FCGR2B, FCRL2, FCRL4, FCRLA, FEN1, FGL2, FTH1, GCSH, GGH, GINS4, GLDC, GMPPB, GNL3, GOLM2, GRK3, GSTM1, H1-5, H2AC16, H2AC21, H2BC7, H3C11,
H3C12, H3C3, H4C1, H4C13, H4C4, HACD2, HIC1, HLA-DQB1, HMGA1, HMGN2, HMGN2P5, HOXB3, HS2ST1, HSPA13, HYOU1, IARS1, IGKV3-20, IGKV3D-11, INSR, IQGAP2, ISOC2, JCHAIN, KIF2C, KLF2, LDAH,
LHFPL2, LMAN1, LMO2, LONP1, LPAR6, LRRK2, LYAR, LYN, MACC1, MCM2, MEI1, MND1, MPV17L2, MRPL11, MRPL23, MTDH, MYBL1, MZB1, NCR3LG1, NDC1, NLRP2, NLRP7, NME1, NPM3, NT5DC2,
NUF2, NUS1, NXPE3, ORC1, P2RX5, P2RX7, PABPC4, PARPBP, PCLAF, PDE7A, PDIA4, PDLIM1, PDXK, PDXP, PEG10, PGP, PHGDH, PIM1, PIMREG, PIP5K1B, PLD4, PLEKHH3, POLE3, POLR3G, PPAT,
PREB, PRPS2, PSAT1, PTGER2, PTMA, PUDP, PYCR1, RBBP8, RCC1, RECQL4, RFC3, RGS16, RIPOR2, RNF144A, RP11-1280N14.3, RP11-134F2.8, RP11-174O3.3, RP11-423H2.1, RPL9, RRAGD, RRP1B, RUBCNL, SCD, SCRN1, SDF2L1,
SEC24D, SEPHS1, SERP1, SGCE, SGK1, SHMT2, SKA3, SLC16A1, SLC19A1, SLC1A5, SLC29A1, SLC35B1, SLCO4A1, SMARCB1, SMC1A, SNRNP25, SNTB1, SOCS3, SPRED2, SRPRB, SSR1, STRBP, SYK, TAF4B, TBC1D9,
TCF19, TCL1A, TFDP1, TFRC, TIMCC, TMED7-TICAM2, TMEM106C, TMEM97, TNFSF11, TRIP13, TST, TTLL12, TUBG1, TXLNG, TXNDC5, UBE2C, UBE2J1, UCHL1, UPK3BL1, WARS1, WDR74, XPOT, ZNF462, ZNF697, ZWINT
